Organism: Homo sapiens
Source: CM4AI KOLF21J CRISPRi Gene Perturbation Atlas, Harmonizome

Up-regulated genes (205):
ABCA8, ABCB11, ABCG4, ACTA1, ACTR8, AGXT2, ANKRD33, AOPEP, APBB1IP, AVP, BCL2A1, BCL2L10, BDKRB1, BIN2, BOLL, BTBD16, BTN1A1, C1orf105, CABP5, CACNG1, CAPS, CARD18, CCDC17, CCNI2, CD33,
CDH4, CDHR4, CEBPA, CEBPE, CES4A, CFAP99, CIMAP1D, CISH, CIST1, CLDN20, CNTN3, COL15A1, COL9A2, CST1, CTTNBP2NL, CXCL13, CXCL2, CXCR6, CYP3A43, DKC1, DNAH2, DOCK3, DPRX, DYNAP, ELOVL3,
EME2, EPOP, EPPK1, ERAP2, ESD, EXOC8, FAAP24, FAIM2, FAM153A, FAM178B, FAM194C, FAM76B, FAM78A, FAM90A1, FOXL2, FZD9, GARIN5B, GDF9, GFI1, GFRAL, GIPC3, GJB5, GLT6D1, GNGT2, GOLGA6L4,
GPC5, GPR179, GRHL3, H2BC8, HAS1, HNF1B, IDUA, IGSF10, IL31RA, IL36R, INSL6, IQCC, IRX1, KCND3, KCNH4, KCNJ16, KCTD1, KLLN, LCN12, LHFPL7, LHX2, LOC122539214, LOXL4, LPO, LRP1,
LRRC10B, LSAMP, LTK, LY6G6C, MAGEA4, MAGED4B, MAGI3, MAMSTR, MAP3K7CL, MAPK11, MINDY2, MLANA, MMGT1, MMP28, MPPED1, MRC1, MYZAP, NCF2, NLRC3, NMUR2, NUPR1, NUTM2D, OR10A2, OTUB1, PANO1,
PCDHA3, PCDHGB3, PCDHGB7, PDZRN4, PFKM, PHF23, PIP, PITX3, PKDREJ, PLG, PLIN3, PNLDC1, PODNL1, POFUT2, POMC, PRR35, PRRT1, PSG3, PSG9, PSORS1C1, PTCH2, PTDSS2, PTGIR, PTK2B, PTPN7,
RAE1, RASAL3, RCSD1, RDH5, RERGL, RFPL3, RHCG, RHOXF2, RIPPLY2, RNASE11, RNF17, RPL37, RSPH4A, SEC14L4, SGPP2, SHH, SLC25A35, SLC6A17, SLCO1C1, SMAD9, SMIM22, SPATA9, SQOR, STK31, TAFA3,
TAS2R8, TF, TFEC, TGM2, TLE6, TLR6, TLR7, TMEM150A, TMEM82, TNFRSF13C, TNS4, TOMM40L, TREH, TRIM10, TRPC5OS, TSLP, TSPAN1, UBQLNL, VPREB3, VSTM1, VWA7, WFDC1, ZDHHC15, ZNF436, ZNF492,
ZNF556, ZNF837, ZNF844, ZNF99, ZYG11B

Silenced gene: KRIT1
